Organism: Mus musculus
Source: BioGRID ORCS
Library: CRISPRn ZRSR2 splicing target library (Abdel-Wahab, 2021) (CRISPRn, knockout, Cas9)
Format: Pool, phenotype screen
Genes scored: 34
Analysis: EdgeR
Study: Inoue D (2021), PMID 33846634

Hits (34):
- Pten (phosphatase and tensin homolog): Log2FC 4.97
- Lztr1 (leucine-zipper-like transcriptional regulator, 1): Log2FC 2.57
- Xpo7 (exportin 7): Log2FC 1.44
- Cabin1 (calcineurin binding protein 1): Log2FC 1.36
- Tm2d1 (TM2 domain containing 1): Log2FC 1.34
- Edc4 (enhancer of mRNA decapping 4): Log2FC 1.33
- Ppp5c (protein phosphatase 5, catalytic subunit): Log2FC 1.09
- Eya3 (EYA transcriptional coactivator and phosphatase 3): Log2FC 1.01
- Sbno2 (strawberry notch 2): Log2FC 0.977
- Atg9a (autophagy related 9A): Log2FC 0.914
- Pcnx3 (pecanex homolog 3): Log2FC 0.823
- Tepsin (TEPSIN, adaptor related protein complex 4 accessory protein): Log2FC 0.682
- Alg8 (ALG8 alpha-1,3-glucosyltransferase): Log2FC -0.964
- Dpm1 (dolichyl-phosphate mannosyltransferase subunit 1, catalytic): Log2FC -1.05
- Gfus (GDP-L-fucose synthase): Log2FC -1.06
- Maea (macrophage erythroblast attacher): Log2FC -1.06
- Mta1 (metastasis associated 1): Log2FC -1.35
- Alg6 (ALG6 alpha-1,3-glucosyltransferase): Log2FC -1.36
- Tmem208 (transmembrane protein 208): Log2FC -1.44
- Cbx3 (chromobox 3): Log2FC -1.75
- Alad (aminolevulinate, delta-, dehydratase): Log2FC -2.16
- Drap1 (DR1 associated protein 1): Log2FC -2.26
- Ezh2 (enhancer of zeste 2 polycomb repressive complex 2 subunit): Log2FC -2.4
- Pcyt2 (phosphate cytidylyltransferase 2, ethanolamine): Log2FC -2.55
- Acad9 (acyl-Coenzyme A dehydrogenase family, member 9): Log2FC -2.64
- Ppox (protoporphyrinogen oxidase): Log2FC -2.75
- Bap1 (Brca1 associated protein 1): Log2FC -2.75
- Znhit1 (zinc finger, HIT domain containing 1): Log2FC -2.79
- Eed (embryonic ectoderm development): Log2FC -2.93
- Sptlc1 (serine palmitoyltransferase, long chain base subunit 1): Log2FC -3.12
- Trit1 (tRNA isopentenyltransferase 1): Log2FC -3.12
- Hmbs (hydroxymethylbilane synthase): Log2FC -3.23
- Polg2 (polymerase (DNA directed), gamma 2, accessory subunit): Log2FC -3.44
- Xpo5 (exportin 5): Log2FC -4.66

Screen: Regulation of cytokine-independent growth in Ba/F3, IL-3 withdrawal
Genes with a positive LFC are genes whose loss conferred cytokine-independent growth. Genes with a negative LFC are genes whose loss conferred decreased growth in the absence of cytokine signal
Cells: Ba/F3 (Pre-B-Lymphocyte Cell Line)
Setup: Cytokine depletion, 7 Days, IL-3 withdrawal
Phenotype: regulation of signal transduction phenotype
